CRCGN017_MCF10A.TP53.M_24H:A20
Homo sapiens, Harmonizome dataset Carcinogenome Chemical Perturbation Carcinogenicity Signatures

dibenzo[a,l]pyrene 32.41 um perturbation at 24 h in MCF10A.TP53.M (Carcinogenome)

Set type: small molecule perturbation
Association: gene-small molecule perturbation associations by differential expression of gene following small molecule perturbation
Measurement: gene expression by L1000 assay

Increased expression (69):
GFOD1 ACAA1 KDM5D EIF1AY HBA1 DDX3Y TYW2 MSRA WASHC5 VPS45 HBB USP9Y NOL11 MFHAS1 GZMA GZMH TBC1D31 ZFY PYCR1 VCY1B DENND2D CCDC86 CD160 HTR1F PLS1
STK32B PDZRN4 LRFN4 GPHRA GIPC1 HSPB6 TACR2 RAP1A ZSCAN16 BCHE ZDHHC18 AKT1 CRTAM TNIP2 U2AF2 NT5DC2 TTLL12 ATP6V0E2 IL2RB KLRF1 KLRD1 C1S TNIP3 MEX3D UTY
DCAF6 STAP1 YES1 TGM3 HERC3 TUBB4A PGGHG FAM117A TCFL5 CYP2C9 TK1 KLRC4-KLRK1 PSMD10 EN2 DUSP14 PRELID3B LAG3 HMG20B AMDHD2

Decreased expression (57):
KIF14, PRPF4, OXA1L, COG7, STXBP2, PUDP, RPIA, CIAPIN1, IGFBP7, MAPKAPK3, ZDHHC7, CSNK1A1, XPNPEP1, RPN1, SLC31A1, EIF2S3, ZRSR2, SMC1A, UBA1, PRPS2, KIF20A, EIF3CL, ASPM, IGF2BP2, QARS1,
USP9X, ATP6V0B, DHRS7B, SNAPC1, DSG2, SPAG5, DDX27, PNPLA4, ATP6V1G1, ZNF516, PITPNM1, KLHL27, PDZD8, MSN, FMNL1, EBAG9, SLC31A2, ACTA2, ILK, TM9SF2, PSMG1, ADD3, POLR3E, TNS4, STRA6,
PSMB7, IGBP1, LAS1L, TRAPPC12, TTF1, PLIN3, GLB1L2
